Gene set: BRD-K87781745
Species: Homo sapiens
Database: Harmonizome dataset LINCS L1000 CMAP Chemical Perturbation Consensus Signatures
Set type: small molecule perturbation
Association: gene-small molecule associations by differential expression of gene following small molecule perturbation
Measurement: gene expression by L1000 assay

Increased expression (321):
KLK10, RPIA, KLK11, SCARB1, NEDD9, FRS3, PRKACA, TOP6BL, PYY2, CBX2, PREP, CCDC70, KCNQ4, MTERF3, KLK14, RPS6KB2, DHX34, MICA, SOX21, TMSB10, FNDC8, ZBTB32, WNT7A, AGER, CLPB,
DNASE1L2, MTDH, TPSD1, CHRNA3, EPN1, TH, ASCC3, EEF1AKMT2, STK3, GFRA3, GJA8, GPR135, PDGFB, ZBTB7B, ONECUT2, GJD2, SLC6A4, ARFRP1, PPIL6, TCP11L1, PYY, USP39, MAFK, OXCT2, PRRG2,
ST3GAL4, BST2, IHH, CPTP, CALY, PCYT2, HOXC8, OXT, ABHD8, ADRB1, TRPV4, NRGN, STX10, SYT5, ADGRB1, GLRA2, ANKRD2, ARIH1, HRAS, EHBP1, PHKG1, POU3F4, PRDM8, NTRK1, HS6ST1,
CD19, PITX3, TGM1, CRYGC, PPP6R1, ALPP, DENND1C, ITPR2, EDC3, VGLL1, KANK3, ANKRD53, FDPS, PRPF31, ROBO4, ALAD, RFX2, LILRB3, AQP6, DHCR24, COL4A2, AVP, WNT6, HNRNPUL2, USP4,
SERPINE1, FGF6, CDX4, FBXO24, NPAS1, FGF21, CLDN9, POU3F3, FGF18, HAND2, RPL37A, PSORS1C2, KCNS1, PALLD, ATP11B, COLQ, FOXO1, EXTL3, WT1-AS, HTRA2, CYP4F12, ATG3, PNMA3, GAS8-AS1, ALS2CL,
ALLC, TNFSF4, VPS13B, MALL, TCF15, PRKCG, CR2, FAM30A, MYH7B, LCN1, CD1D, DDX11, PDE6G, SLC1A5, PACS1, PNOC, NDST1, ILRUN, OTOF, KCNH4, CBARP, PARVA, HROB, EPAS1, TMEM74B,
LRRC3, IL15, MAL, LGALS14, CC2D1A, CTSD, SAMD4B, MELTF, IGF2-AS, LINC03124, NOS1, EMX1, PTPN14, RAB11B, TEF, PTCRA, INTS8, OR1F2P, CACFD1, MGAT3, SLC17A4, ZPR1, SEMA3B, GADD45A, CD79A,
PHF11, ITPRID2, TONSL, SLC6A11, HOXD10, KPNA3, GSDMD, TSEN34, WRN, KLK7, MTRR, HSDL2, ZNF428, CATSPERZ, GRHL2, GLO1, GRK2, TMEM160, MZB1, ERCC2, NR1H2, CD1B, TNP1, MBL1P, NEK3,
APOC3, ZNRF4, NKX6-1, ISOC2, ST7L, EXTL1, EFNA2, NDOR1, PCDH1, LAMP3, SLC25A32, ITGB8, C22orf31, DCBLD2, SST, CYP1A1, SLAMF7, GIPC1, DPYSL3, BAX, GAB2, RAB40C, NTN1, KIF1C, APH1A,
EBI3, TIMCC, TMEM259, SCN5A, TM2D3, RPL28, TEX261, SLC13A4, ADISSP, RPL23A, NMRK2, FBXW2, OTUD4, CRYBA4, STEAP1B, CDK18, PLAAT3, ATP13A2, ATP6V1A, TOLLIP, TBX10, CHST15, EMD, ATP1A3, GFRA2,
MYRF, DLEC1, TSPY1, SMAD6, RNF208, MROH7, SLC66A1, FBXW11, SLC9A3, STX11, EML2, MYH13, PTTG1IP, FAM120A, FANCE, FUT1, SNAPC2, EHD4, CCL1, USP32, OBSCN, ASAP2, BCAS3, KCNQ1DN, ZC3H13,
IL18R1, SLC38A12, IDUA, PNPLA6, IBA57, MAP3K10, DOCK4, DOK3, BACE1, WWTR1, APOA4, LGALS3BP, EIF5B, SEPTIN10, DBH, GRK1, TACR3, IKZF4, RHOD, ELL2, CNOT3, TNFAIP2, THEMIS2, PIWIL2, POU2F2,
LHX5, STK11, MRPL12, ADAMTS8, DNAH3, TOM1L2, RCC1, IL4, ANAPC1, ZNF324B, S1PR2, MUC16, FUT7, HCN2, PRKCI, ST6GALNAC4, TLX2, LFNG, SIT1, TACO1, SH3GLB2

Decreased expression (298):
GABRA6, ITPR1, CBLN1, IFNA16, MSRA, GRM6, RELN, GPR85, ACVR2B-AS1, SLC2A3, OLFM4, IFNA14, THUMPD1, FBXL14, PRR13, PKDREJ, DPY19L2P2, GLA, LINC00339, NAIP, SH3GL2, MSTN, AGTR2, M6PR, CYLC1,
TDRD12, NAP1L2, PDE3B, PEX12, NDUFB2, KRTAP4-7, ZNF280A, TSPAN9, GRM1, RIT2, OLAH, ABCD2, SETBP1, PSMB3, NRIP3, ZC4H2, FGFR1, PIK3R3, NSUN7, IPO13, LAIR1, FAM204A, CTSK, TAAR2, CA1,
SFI1, CCR1, SLITRK2, GPR19, MAPK10, PMFBP1, KERA, H2BC3, MMP9, OR2B6, ADAM22, BRINP1, BEX1, RNF19B, RNF41, PIK3C3, KIAA0408, CCR2, NRN1, TRMT2B, ADAMTS6, CRTAM, RHPN1-AS1, IFNA4, MMP8,
SLC16A4, KCNJ16, KLHL3, ZNF675, TAS2R14, PPFIA4, SPATA7, KMO, MATCAP2, ATP8B4, ZNF273, GRIA2, TRIM9, CHRDL1, DENND2D, PUM1, NEU3, SSX1, PEF1, ZNF107, ZNF507, PLCH1, COQ7, RAB26, NR1H3,
TRPA1, TAT, APOBEC1, PCLO, PPEF2, LINC00474, CADPS2, COPZ1, TARBP2, MIR9-1HG, COMT, NFS1, PHC1, RALYL, ZFP30, FGF1, DHDDS, ELSPBP1, SLC25A38, CACNA1A, COL15A1, ARMCX5, ZNF84, GLRB, FAM114A1,
ZNF235, ADGRL3, DGKB, BTBD8, ZNF529, ETV1, IKZF2, IFNA10, RAB36, H2AZ1, PRSS16, CSN1S1, ZFY, CRB1, A2M, ADAMTS3, LRRC37A4P, DGKG, RRAGB, SOCS6, CNOT2, MTMR8, TCEAL1, ADGRA3, HAUS5,
ST8SIA1, CCDC30, AFF2, ZMYND11, NXT2, RBFA, LRP2, WRNIP1, AAK1, IL33, SPIN2A, FOXN2, SEC61G, H2AC8, ST18, GSTK1, MPL, TGIF1, PHF8, OR2B2, BTG1, ZNF492, DIAPH3, SALL1, RNF185,
CD63, ATP1B2, PHOX2A, OR2W1, CCDC121, CCDC177, PYHIN1, PPP1R12B, KLRC3, DCLK2, CA8, ARMCX1, ZNF74, ANO1, SPP1, PPP1R9A, SLC61A1, NOL4, CNKSR2, IFNA7, NIT1, GSE1, EGLN1, PSD3, EPPIN,
RERGL, EIPR1, LGR5, PRPSAP2, ACTR3B, NR3C2, CITED1, KLRG1, GABRB1, MAGEA8, NUDT13, LDHB, LGMN, RFPL3, HRK, NIPSNAP3B, ATG14, MPO, CFAP74, GZMK, DENND4A, KRIT1, ZKSCAN8, OTUB1, PHF14,
ZNF484, POU4F2, ORAI3, GABRA1, SMIM2, GNAZ, MAGI2, GABRA4, FKBP4, TIAM2, STAG3L4, STYK1, RBL2, NALF2, XKR8, HECW1, SEMG1, SDHAF3, ZCCHC10, EIF3I, SLC16A2, MAGEA10, EYA1, ARSB, JAKMIP2,
ZNF254, ZNF430, PTN, CEP97, MC5R, GDI2, EN2, TBC1D19, KCNN2, GABRD, LRIF1, ARHGAP24, IKBKE, KIF4A, SLC12A3, KCNMB1, TXLNA, KIAA0319L, CD68, MIR124-1HG, POLR2C, HNRNPA1, G6PC2, SERTAD3, SIM1,
OR12D3, KIF1A, DYRK4, MED21, HMGXB3, ALG13, SLC26A10P, ARMCX6, IFNA21, DEFA5, CPED1, PLCXD1, WDR19, PKD1, THSD7A, PPP4R3B, SCAMP1, HNRNPH2, PROM1, NDUFB2-AS1, LPAR2, CDKN2AIP, TTC33
